Organism: Rattus norvegicus
Source: Enrichr library DrugMatrix
Set type: genes differentially expressed in rat or human cells and tissues after a compound
Resource: https://ntp.niehs.nih.gov/drugmatrix/

Up-regulated or higher (327):
Aadac, Abcb11, Acadl, Acsl1, Adh1c, Adi1, Adora1, Adra2b, Adtrp, Aif1, Akr1c14, Alad, Amacr, Anxa1, Ap2m1, Apcs, Apoa1, Apoa2, Arf5, Arhgef7, Arl1, Arl8b, Arpc1b, As3mt, Asgr1,
Asic3, Tat, Atp5pb, Atp5po, Atp6ap2, Atp6v1f, Avpr1a, B3gnt7, Bcap31, Bola1, Bud31, Bzw1, C18h18orf32, C1qa, C8b, C9, Ca3, Calm2, Canx, Capn9, Ccdc80, Ccl6, Ccng1, Cd302, Cd36,
Cd3d, Cdc42, Cdk1, Cdkn1a, Cdo1, Cela1, Cept1, Ces1c, Cfi, Cib1, Clec4f, Clk3, Clpx, Cmc1, Col4a1, Comt, Cox14, Cox7b, Cpq, Cstb, Ctsl, Ctss, Cxcl1, Cyp17a1, Cyp1a2,
Cyp2a2, Cyp2c11, Cyp2c22, Cyp2c6, Cyp4f6, Cyp51, Dcn, Dctpp1, Dcxr, Dhx16, Dnajc12, Dnajc24, Uox, Dpys, Dram2, Dusp7, Dynll1, Echs1, Eif2s1, Eif2s2, Emc3, Enc1, Enpep, Fabp7, Fcgrt,
Flna, Fmo5, Gadd45gip1, Gc, Gchfr, Gck, Gda, Gdi2, Gemin6, Ghdc, Gjb1, Glyatl2, Golga7, Grm7, Gsta2, Gstp1, Gtf2b, Haao, Hacd2, Hacl1, Hadh, Havcr1, Hmgcr, Hmgcs1, Hmgn1,
Hp, Hprt1, Hsbp1, Hsd17b10, Hsd17b6, Hspe1, Ibsp, Id3, Idi1, Igfbp3, Il1rap, Immt, Insig2, Insyn1, Isca2, Katnbl1, Kcna2, Khk, Pnp, Kynu, Lage3, Ldhal1, LOC498277, LOC685548, Lsr,
Lyve1, Mal2, Mapk14, Mat1a, Mbl1, Mcee, Mgat1, Mgmt, Mgst1, Micos10, Mif, Mmp14, Mobp, Mpc1, Mrpl11, Mrpl21, Mrpl41, Mrpl42, Mrpl53, Mrps12, Mrps5, Mst1, Mtch2, Myd88, Nae1,
Ncl-ps1, Ndufa5, Ndufb10, Ndufb11, Nit2, Nme1, Nme2, Npm1, Nptxr, Nr0b2, Nr1i2, Nradd, Nsa2, Oas1k, Olig1, Orm1, Osbpl9, Otc, Pah, Pck1, Pdcd6ip, Pdia4, Pfdn1, Pfdn5, Pfkfb1,
Pgam1, Pgap6, Pgrmc1, Pkdcc, Plac8, Plau, Pnrc2, Polg2, Polr2f, Polr2g, Polr2i, Pon1, Ppa1, Ppp1cc, Prdx2, Prdx4, Proc, Psma4, Psma6, Psmb10, Psmb3, Psmc1, Psme1, Psph, Ptpn7,
Rab11a, Rab29, Rab38, Rai14, Rbis, Rbm25l1, Rbm8a, Rcbtb2, Rdh11, Retsat, RGD1309362, RGD1561181, RGD1564906, Rnf130, Rnf5, Rnls, Rpl18, Rpl23, Rpl6, Rps19, Rps20, Rps5, Rps6, Rpsa, Rrp7a,
S100a9, S100b, Sc5d, Scarb1, Scp2, Sdc2, Sdcbp, Sdf4, Sec11a, Sec11c, Selenof, Selenow, Selp, Sephs2, Serf2, Serpina10, Shmt2, Slc25a33, Slc27a2, Slc40a1, Slc7a12, Smim14, Smim8, Snrpel1, Snx2,
Sod1, Sparc, Spon2, Spp2, Srek1ip1, Srsf11, St3gal6, Stap2, Stradb, Sub1, Sult1a1, Sult1b1, SULT1C1, Sult1e1, Tacr1, Tceal9, Timm13, Timm23, Tln2, Tmed10, Tmem50a, Tnfrsf11b, Tprg1l, Tram1, Trnt1,
Tspan12, Ttc1, Ttll7, Tuba1b, Tubb4b, Tusc3, Txn1, Ube2b, Ugdh, Ugt2b15, Upb1, Uqcrh, Vdac3, Vkorc1, Vmp1, Vps25, Vps33b, Vps51, Washc3, Wfdc2, Xirp1, Yipf1, Yipf5, Ywhah, Zfp354a,
Zfp36, Zfp36l1

Down-regulated or lower (273):
Abcc2, Abcc6, Abcf2, Abi1, Acaa1b, Acaa2, Acadm, Acadvl, Acly, Acox1, Acsl4, Acta2, Adipor2, Adora3, Adprs, Agt, Ahcy, Akap17a, Akr1a1, Akr1d1, Alb, Aldh3a2, Aldh6a1, Amfr, Ammecr1l,
Anapc5, Ang, Apoa5, Apoc1, Apoe, Arap1, Atp5f1a, Atp5mc1, Atp5mc2, Atp5mc3, Azgp1, Baat, Bckdhb, Bri3, Bsg, Btf3, C13h1orf115, C1s, C2, C3, C5l1, Cavin3, Cbs, Cd74, Cdc50a,
Cdh17, Cdip1, Cdv3l1, Cebpa, Ces1e, Cib2, Cideb, Cisd3, Cmbl, Cmtr1, Coa5, Col18a1, Copz1, Cpb2, Csad, Csrp1, Cth, Ctsh, Cxcl12, Cxxc5, Cyp2e1, Cyp3a18, Cyp3a23-3a1, Cyp7a1, Ddc,
Desi2, Dgat2, Dhrs3, Diaph1, Dmgdh, Dnpep, Ebpl, Ece1, Eci3, Ehhadh, Ei24, Eif5, Eif5b-ps1, Ephx2, Etfb, F5, Fads1, Fam120a, Fasn, Fbp1, Fbxo9, Fetub, Fgb, Ftcd, Fth1,
G0s2, G6pc1, Gamt, Gbe1, Gcgr, Glod5, Glul, Grhpr, Gsr, Gstm1, Gsta3, Gstt3, Gucy1b2, Hadhb, Hal, Hao2, Helz2, Hhex, Hibadh, Hmga2, Hnrnpm, Hrg, Hsd17b2, HSD3B, Hspa5, Id2,
Inhbe, Ip6k1, Irak1, Itih3, Itih4, Kank1, Kif2c, Lamp1, Lcat, Ldha, Lhpp, LOC100125365, LOC120101643, LOC120102456, LOC302085, Lrp1, Macrod1, Map2k5, Mbd3, Mgat4b, Mogs, Mrpl15, Msmo1, Msrb1, Mtarc2,
Mtor, Mxd4, Myh9, Nap1l4, Napa, Ndufa3, Ndufs7, Nfe2l2, Nit1, Nlgn2, Nr1h4, Nubp1, Nudt4, Oaf, Osgin1, P4hb, Pabir1, Pacc1, Pcbp1, Pccb, Pecr, Pgk1, Phb2, Pigr, Pitpnb,
Plbd2, Pmpca, Pon2, Popdc2, Prdx1, Prkd3, Prodh2, Prph, Psmb4, Psmd2, Pts, Puf60, Pxmp2, Pyroxd2, Rad23b, Raly, Rarres2, Rbbp7, Rbp1, Reep6, Rfc1, Rida, Rmnd5a, Rnase4, Rnf10,
Rnpep, Rpl10, Rpl12, Rpl39, Rps11, Rps15, Rps17, Rps3a, RT1-Da, Samm50, Sdhb, Selenop, Septin2, Serp1, Serpina3c, Serpina3m, Serpina3n, Serpind1, Serping1, Sert1, Slc10a1, Slc19a2, Slc22a18, Slc25a10, Slc25a25,
Slc25a30, Slc37a4, Smad5, Smpd1, Smpdl3a, Snw1, Sqor, Srd5a1, Srsf5, Stac3, Stard10, Suclg1, Sumo3, Tars1, Tbce, Tcp1, Timm10, Tm4sf4, Tmed7, Tmed9, Tmem14c, Tmem150a, Tmem176a, Tmem205, Tmub1,
Tpsb2, Tpt1, Tspan31, Tst, Txndc12, Ugp2, UGT1A6, Ung, Uqcrc2, Urah, Use1, Uso1, Usp38, Vdac2, Vegfa, Wbp1l, Wsb2, Xpo7, Ybx1, Ybx3, Zfp260, Znrf1

Gene list: Genistein-20 mg/kg in Corn Oil-Rat-Liver-1d
